Gene set: AMIGO3
Species: Homo sapiens
Database: Harmonizome dataset LINCS L1000 CMAP CRISPR Knockout Consensus Signatures
Description: adhesion molecule with Ig-like domain 3.  (NCBI Entrez Gene Database, 386724)
Link: https://ncbi.nlm.nih.gov/gene/386724
Set type: gene perturbation
Association: gene-gene associations by differential expression of gene A following perturbation of gene B
Measurement: gene expression by L1000 assay

Increased expression (250):
DNAJA3, MT1E, TFPI, LSM5, CXCL14, NRGN, GJA1, HS2ST1, NPY1R, BCHE, MT1F, DPYD, MT1G, TIMM22, MT1H, ADIRF, PPP1R3C, TNNT1, EIF5A, CRIP2, MT1HL1, LDOC1, NETO2, PCLAF, ERLIN2,
SLC3A1, HELLS, ARHGAP29, MDFIC, CDC7, LY6E, SSBP2, IGFBP5, TMT1A, LMO3, TXNDC9, VCAM1, HOPX, SLC6A8, SUB1, TMEM158, PLOD2, ID1, CCDC47, GINS1, MT2A, TMSB15A, TBC1D9, PRKD3, MYBL1,
SDC1, TSPAN12, RTN2, NR2F2, GANAB, HSPA13, PROM1, PLN, MBOAT7, TMEM165, GSTM3, GUCY1B1, ADGRG6, DCXR, IMPA2, NNMT, SLC37A4, KCNS3, NRN1, ENC1, PDE8A, HMGB3, RCN2, PAM16, PLS3,
RAD54B, CP, ZNF124, ADAM9, CEP15, ZNF512B, CCNE2, NPTX1, MRTFB, LRRC40, NPRL2, PPT1, GAS1, IGF2BP3, TMX1, SCD, FKBP1B, PHTF2, CXCL12, LPAR6, C1orf115, COL6A2, NMU, ACKR3, OIP5,
APOBEC3G, TSPAN7, NTS, TXNIP, ITGAE, PRKAR2B, SH3BGRL, SHCBP1, NPM3, GTSE1, PLD3, PPL, NOTCH2NLA, CCK, LRP8, COMT, PPP2R3A, GET1, HBB, FZD6, HSD17B2, SELENOW, FBXO5, PCP4, PCLO,
MT1X, NREP, C1orf54, CPE, DHFR, RPS4Y1, FRZB, COLEC12, SPARC, SCNN1A, COBLL1, CXCL9, GBE1, CAV1, DUT, FGG, POLE2, ERI2, GNG10, PLPBP, LAMC1, EFEMP1, CGRRF1, IDH2, GLYR1,
PDE2A, SLC17A7, ACAT2, EIF2S1, RNASE1, NUSAP1, RIPOR2, FANCG, MAP2K1, C7, EOGT, LOXL2, PPP1R1A, ITGB3BP, BMI1, LMO2, ARL6IP1, TMEM126B, NUP54, SLC2A4RG, ZCCHC10, FANCI, SPTSSA, ZNF91, FAM162A,
RPA3, LYVE1, LAMA5, TRHDE, SMAD6, IPO13, E2F8, AKR7A2, MAN1A2, GRAMD1C, LDB2, ARHGAP6, CTNND1, CLIC2, SREBF1, RXRA, LOX, NDUFAB1, PKIA, CHST2, INSIG1, EXOSC2, LRRC17, ANXA10, ABHD17A,
FADS1, PLSCR4, JRKL, SDF4, LTBP2, TSPAN5, KIF18B, BCAT2, SNAP29, CYRIA, NELL1, CHSY1, TIPRL, LST1, UQCR11, P4HB, SOCS5, EMP3, NFIB, MSANTD2, COXFA4, MZT2A, RAD23B, PRKACB, SLC25A11,
COMMD8, HCFC1R1, GGCX, PTGER4, NR1H4, PHF20, LMNB1, PTGER3, MAOA, H1-10, DCPH1, PTK2B, DGKZ, IFIT5, CRHBP, RANBP1, ADRA2A, PLEKHF2, TMEM50B, NDUFB5, RMI1, FAM13B, SIVA1, CADPS2, RWDD1

Decreased expression (249):
LTF, MAP7, HSPA1A, CXCL8, IRS2, DSP, CTSZ, LCN2, INHBA, ATF3, PERP, SFRP4, KLK11, CCN2, CST7, FIS1, EGR1, HSPH1, KLF6, KLK10, INPP4B, RGCC, LAMC2, ANXA1, ALOX5AP,
SIRT3, PBX3, S100P, UFC1, AUTS2, TNFAIP3, SERPINB1, BHLHE41, LCK, USP47, RCAN1, SLC7A11, CHAC1, JAK1, SLC18A1, PIP, CXCL5, PALLD, AK1, GPRC5A, ANXA3, AMDHD2, LRRN3, EIF6, CDKN1A,
HMGCS2, TUBB2A, PLAUR, TCN1, S100A10, NFATC3, BIK, MX1, ELL2, AEBP1, HSPA6, CALB1, DNM1L, HLA-DQA1, NR4A1, GALNT3, LEF1, SORL1, SORBS2, MYB, S100A11, SSX1, GAL, KLF9, ESRP1,
AGT, TUBB3, IRF6, PPFIBP2, CHGB, EPCAM, SHTN1, IL1RN, MVP, ALDH1A1, DNAJB2, GOLGB1, STC2, ZFAND5, MUC5B, CD8A, SLC1A1, QPRT, TFF1, GAB2, FXR1, YBX3, LAMB3, SERPINA3, AGR2,
RRP12, MED22, RFTN1, CYBA, ALDH5A1, FOSB, ERCC5, TNIP1, SCGB1D2, SPOCK2, MYO1E, TSC22D1, COBL, SPAG1, SLC43A1, CYB5R2, TENT5A, CD14, NR4A2, CHD7, ICA1, CCT3, PODXL, RELB, EGR2,
SLC7A6, SLC12A7, SMURF1, TP53BP2, PTBP3, SLA, TSPAN8, COL16A1, PPP1R15A, MUC16, CNOT4, ECPAS, ALDH2, SQSTM1, SPATS2L, MMP10, LRRC59, CST1, DUSP10, ANO1, TARP, IL1A, ASS1, HSPA5, MAGEA1,
DNAJB1, FOSL1, ZKSCAN1, DNAJC2, APOLD1, PRSS23, CD55, DRC9, AZU1, GADD45B, AKAP12, NADSYN1, SLC3A2, YARS1, CNPY3, NR4A3, ALDH3B1, KRT18, ZNF195, KRT14, LYN, AP2B1, HSP90AA1, C3AR1, ELN,
IVNS1ABP, HDLBP, TALDO1, TPD52L1, FERMT1, EPS8L2, TRIP12, S100A12, LYST, LMCD1, PER1, RRAGD, CHRNA3, CH25H, ADGRE5, PRKCH, TGM2, RAMP1, P4HA2, STK26, SLC67A1, PSMF1, MLF1, ERBB3, CYP7A1,
SERPINB6, PRTN3, RASSF1, TACC2, KDM5B, MYRF, FRS2, C3orf52, ZBED2, RSRC2, HSP90B1, MAP2K6, POLDIP2, TADA2A, PFDN2, PSEN1, PLOD3, NEBL, ATF6, SH3BP4, PLCB4, CEMIP, WSB2, AZIN1, ANKRD11,
AMPD3, RTCA, WNK1, PGGHG, OSR2, CHST11, MYO6, GDI2, QDPR, MBL2, GNA13, TUBB2B, SERPINA5, FEZ1, CAPRIN1, TPPP3, ACSL1, JMJD6, AKAP9, NPC1, CDH17, SCGB2A2, SLC1A3, COCH
